heptaminol-1703
Homo sapiens, Harmonizome dataset CMAP Signatures of Differentially Expressed Genes for Small Molecules

Set type: small molecule perturbation
Association: gene-small molecule associations by differential expression of gene following small molecule perturbation
Measurement: gene expression by microarray

Increased expression (99):
AKAP9 ARHGDIA ARL2BP ARTN ATP13A3 ATP2B4 B9D1 BAIAP2 CD82 CHRM3 CRKL CUEDC1 CUZD1 CXCR4 CYP2R1 DENND2B DHX34 DRC8 DRC9 EEA1 EHBP1 EPM2A EVA1B EXD3 FAM186A
FMO5 FOXJ2 FSCN1 FZR1 GGCX GRTP1 GSTCD GSTM4 HLCS IFT54 ING1 INO80D INPP5B ITPR1 KAT2A KHK KIDINS220 KRIT1 LINC00115 MBNL2 MFAP3L MYOF NDE1 NF2 NLRX1
NRCAM NYNRIN OR2F1 PARD6B PCDHB13 PLAGL1 PLCD1 PLCG1 POLQ PPP2R3A PSD3 RAB28 RAB36 RBM19 RETREG1 RPS4Y1 RUNDC3B SASH1 SERPINF1 SETBP1 SIK3 SLC27A6 SLC4A4 SNX1 SPRYD7
STAT1 STC1 STK16 SZT2 TMEM11 TMEM8B TMPO TP53I11 TRAK1 TSPAN9 TUBA3C UBE2J1 USP12 UST VAC14 VPS35L VPS53 WNK1 ZCCHC24 ZFP36L1 ZFP36L2 ZFR ZNF75D ZNF771

Decreased expression (100):
- GPATCH3 (G-patch domain containing 3)
- TRPV1 (transient receptor potential cation channel subfamily V member 1)
- DRC4 (dynein regulatory complex subunit 4)
- TRIM5 (tripartite motif containing 5)
- EPB41L5 (erythrocyte membrane protein band 4.1 like 5)
- RANBP17 (RAN binding protein 17)
- MICAL1 (microtubule associated monooxygenase, calponin and LIM domain containing 1)
- TBX19 (T-box transcription factor 19)
- CCT6B (chaperonin containing TCP1 subunit 6B)
- TOP6BL (TOP6B like initiator of meiotic double strand breaks)
- THRAP3 (thyroid hormone receptor associated protein 3)
- CHST8 (carbohydrate sulfotransferase 8)
- SLC9A2 (solute carrier family 9 member A2)
- SCML2 (Scm polycomb group protein like 2)
- UBQLN4 (ubiquilin 4)
- TAF13 (TATA-box binding protein associated factor 13)
- KLF3 (KLF transcription factor 3)
- GRB7 (growth factor receptor bound protein 7)
- PPT2 (palmitoyl-protein thioesterase 2)
- PIN1 (peptidylprolyl cis/trans isomerase, NIMA-interacting 1)
- GNA12 (G protein subunit alpha 12)
- GNAZ (G protein subunit alpha z)
- HMOX1 (heme oxygenase 1)
- KIF13B (kinesin family member 13B)
- PIBF1 (progesterone immunomodulatory binding factor 1)
- TSPYL2 (TSPY like 2)
- LIG4 (DNA ligase 4)
- SLC25A23 (solute carrier family 25 member 23)
- FANCE (FA complementation group E)
- PIM1 (Pim-1 proto-oncogene, serine/threonine kinase)
- CYP26A1 (cytochrome P450 family 26 subfamily A member 1)
- ATP8B1 (ATPase phospholipid transporting 8B1)
- NOL12 (nucleolar protein 12)
- OLFML2A (olfactomedin like 2A)
- ERCC5 (ERCC excision repair 5, endonuclease)
- ZNF787 (zinc finger protein 787)
- DNAJA4 (DnaJ heat shock protein family (Hsp40) member A4)
- VASH1 (vasohibin 1)
- SLC16A6 (solute carrier family 16 member 6)
- RNPEPL1 (arginyl aminopeptidase like 1)
- ABHD17B (abhydrolase domain containing 17B, depalmitoylase)
- FGD1 (FYVE, RhoGEF and PH domain containing 1)
- CPPED1 (calcineurin like phosphoesterase domain containing 1)
- ABTB2 (ankyrin repeat and BTB domain containing 2)
- SH2D4A (SH2 domain containing 4A)
- NPIPB15 (nuclear pore complex interacting protein family member B15)
- LZTR1 (leucine zipper like post translational regulator 1)
- PLD2 (phospholipase D2)
- LSM14B (LSM family member 14B)
- IRF9 (interferon regulatory factor 9)
- CCDC9 (coiled-coil domain containing 9)
- C14orf132 (chromosome 14 open reading frame 132)
- PLEKHB1 (pleckstrin homology domain containing B1)
- FLRT3 (fibronectin leucine rich transmembrane protein 3)
- ARMC6 (armadillo repeat containing 6)
- ACAD10 (acyl-CoA dehydrogenase family member 10)
- MB (myoglobin)
- PLEKHA6 (pleckstrin homology domain containing A6)
- FER (FER tyrosine kinase)
- DHRS3 (dehydrogenase/reductase 3)
- IDI2-AS1 (IDI2 antisense RNA 1)
- DSCAM (DS cell adhesion molecule)
- PLEKHO1 (pleckstrin homology domain containing O1)
- IRF2BP1 (interferon regulatory factor 2 binding protein 1)
- TTC4 (tetratricopeptide repeat domain 4)
- CHD3 (chromodomain helicase DNA binding protein 3)
- HYI (hydroxypyruvate isomerase (putative))
- ZNF586 (zinc finger protein 586)
- FLT4 (fms related receptor tyrosine kinase 4)
- CAMK1 (calcium/calmodulin dependent protein kinase I)
- ELOVL4 (ELOVL fatty acid elongase 4)
- ATP8B2 (ATPase phospholipid transporting 8B2)
- EMSY (EMSY transcriptional repressor, BRCA2 interacting)
- NPFFR1 (neuropeptide FF receptor 1)
- ADGRE5 (adhesion G protein-coupled receptor E5)
- PCSK7 (proprotein convertase subtilisin/kexin type 7)
- RPAP1 (RNA polymerase II associated protein 1)
- MGC12488
- TMPRSS3 (transmembrane serine protease 3)
- ATAD5 (ATPase family AAA domain containing 5)
- ABHD4 (abhydrolase domain containing 4, N-acyl phospholipase B)
- HIRA (histone cell cycle regulator)
- GLS2 (glutaminase 2)
- CEP97 (centrosomal protein 97)
- ENO2 (enolase 2)
- TINF2 (TERF1 interacting nuclear factor 2)
- ACSF2 (acyl-CoA synthetase family member 2)
- CHST12 (carbohydrate sulfotransferase 12)
- SOX12 (SRY-box transcription factor 12)
- RAB3IL1 (RAB3A interacting protein like 1)
- PMEL (premelanosome protein)
- LAMB3 (laminin subunit beta 3)
- TRPC4AP (transient receptor potential cation channel subfamily C member 4 associated protein)
- MAPK12 (mitogen-activated protein kinase 12)
- ZNF211 (zinc finger protein 211)
- P3H1 (prolyl 3-hydroxylase 1)
- CORT (cortistatin)
- TGFBRAP1 (transforming growth factor beta receptor associated protein 1)
- PGPEP1 (pyroglutamyl-peptidase I)
- MPP3 (MAGUK p55 scaffold protein 3)
